# BD-15-VR68_10uM

Organism: Homo sapiens
Source: Harmonizome dataset NIBR DRUG-seq U2OS MoA Box Gene Expression Profiles
Set type: drug perturbation
Association: gene-drug perturbation associations by differential expression of gene following drug perturbation
Measurement: gene expression by RNA-seq

Dose=10uM, N-[[4-(3-methylphenyl)phenyl]methyl]-4-(1,8-naphthyridin-2-yl)butanamide, Succinate Receptor 1 (SUCNR1, GPR91) Antagonists targeting SUCNR1 (Novartis, 53358900)

Increased expression (3):
- LGALS1 (galectin 1)
- UBC (ubiquitin C)
- PYY (peptide YY)

Decreased expression (33):
GPNMB, MPZL1, HSF1, MAP2K5, PRKRIP1, MINDY4, NFE2L1, AIFM2, RAB43, DPM2, MSL1, TWSG1, SACK1H, FOSL2, GPAT4, KXD1, VCP, TTF2, RXRA, GSPT1, SPNS1, CAMK2N1, UPF3A, LPCAT4, GTF2F1,
TLNRD1, ATAD3A, SURF2, LYRM4, TSR2, SORT1, PTTG1IP, ATP6V0C

Link: https://pubchem.ncbi.nlm.nih.gov/compound/53358900
